Gene list: ALG2
Species: Homo sapiens
Database: Harmonizome dataset CM4AI KOLF21J CRISPRi Gene Perturbation Atlas
Description: ALG2, alpha-1,3/1,6-mannosyltransferase. This gene encodes a member of the glycosyltransferase 1 family. The encoded protein acts as an alpha 1,3 mannosyltransferase, mannosylating Man(2)GlcNAc(2)-dolichol diphosphate and Man(1)GlcNAc(2)-dolichol diphosphate to form Man(3)GlcNAc(2)-dolichol diphosphate. Defects in this gene have been associated with congenital disorder of glycosylation type Ih (CDG-Ii). Alternative splicing results in multiple transcript variants. [provided by RefSeq, Nov 2008] (NCBI Entrez Gene Database, 85365)
Set type: gene perturbation
Association: gene-gene perturbation associations by differential expression of gene A following perturbation of gene B
Measurement: gene expression by RNA-seq

Increased expression (320):
NPR1 KCNB2 ERN2 TRPC3 VSTM2A SHC2 DCDC2 HBA1 TCL1A SULT1A2 MSC ASB12 EFNA3 GYPE NUGGC HES4 C11orf52 TMEM151B TP73 GIP SLC26A7 ADCK5 EPAS1 LRRTM2 SPAM1
EGFL6 CRB2 ADIPOQ CD160 DCBLD1 PKP3 PKP4 ALPK2 FBLN7 ETV2 SCAI ITIH6 STEAP1 CYP4A22 ATAD3C DNAH2 BLOC1S3 ALDH8A1 TOP2B CCDC87 PRSS22 LRTM1 HRG HMX3 TMC4
CLCN1 AVPR2 C1orf146 GMFG SMC1B SPDYE11 GMNC SHD SMTNL2 GNRHR RNF6 HLA-DRB5 ATOH1 GRIN2C PRDM11 NRSN1 CDH6 SPMIP7 BATF3 GIPR GRID1 DOK4 ABO TRPA1 TBC1D9
HSH2D PTK2B LTB GDF7 FAM131C SETX DDTL MLX SH2D2A AHNAK2 IRF2-DT H3C6 H4C11 H2BC18 ZFTRAF1 PLPPR2 RNF227 RUBCNL H2BC12 H2BC1 EIF2S3B C6orf47 UCMA PNLIPRP2 ARHGAP15
C2 SLC35D3 COX7A1 PCDHGA10 DNAI1 ERVMER34-1 ERAS ANGPT1 MEP1B LTC4S HRH3 ZNF283 ADCYAP1R1 STKLD1 CFAP74 PCDHA7 PCDHA9 OAS3 PPM1M CLDN23 PRR19 RUNX3 TLR3 STXBP2 STYK1
MEX3B OR2AT4 ARHGAP9 OR51B2 ERVFRD-1 NAGPA PTPRO TXLNB GP1BA GDPD5 FAM222A ANKRD65 GET4 EPHA8 ECH1 EME2 RIPPLY2 ITGB3 WFDC1 ABI3 DLEC1 C6orf163 RPGRIP1 IL17REL LRRC49
SIGLEC15 SEMG1 RHEBL1 LAMB3 CPN1 TTLL11 NLRC4 LAIR1 WIF1 TRADD MROH8 CHI3L1 HPCA SCARF1 ZCCHC12 FANK1 SFRP2 ZNF599 ZNF57 ZNF843 C8G MAP2 RGS8 CALB2 VSTM1
NPHS1 HTATIP2 LRP2 HSD11B1 TRIM54 TTC9B PCDHGA7 PCDHGA2 C6orf136 C8orf58 RBP5 POU5F2 CCP110 CEND1 RGPD5 LRRC39 C17orf100 KCTD21 OR2H2 ZBED8 COL5A3 WBP2NL ANGPTL3 LIF CD38
ABRA CCDC175 CD226 ZXDB EPSTI1 PSTPIP1 TMEM81 KLHL26 FLNC PTGES MT1M DOC2B ANKRD35 PTGDS FZD8 ECM1 U2AF1L4 TRIM21 IFIH1 CTSS TMC5 ZNF674 CELA2B KPNA7 SLC27A3
ROM1 EXOSC8 WNT4 GHR ZNF583 RAB9B RBM46 MTHFD2 EIF3L MRPS9 LZTS3 TMED3 PLPP5 SF3B4 SLC35B3 CYP51A1 DHCR7 RCN2 S100A6 GTF3C2 DSE LRRN3 SUN2 PAF1 GDF15
GPC5 COPS4 ELP1 TIMP1 MAPK6 TRAP1 KLF5 EEF2KMT MORF4L2 MRTFA GCK CCL28 HNRNPA1 ASB2 COL4A1 PPP1R16B DDX25 CLEC1A DSC2 HPSE SORCS2 FZR1 FOXL2 IMPA2 ZNF670
PLAAT3 PRRC2B BLTP3B SCML1 MDN1 FANCL DDX39A POLR2E LAMTOR2 ANTXR1 SLC37A3 GULP1 HSP90B1 NIBAN1 TPP1 STX6 RFC2 PDIA6 NSG1 CBR1 TMPO UQCRFS1 PRKRIP1 PPIB CCDC90B
H2BC21 CD8B2 EFCAB10 ACOT1 TRIM69 PRRG2 HPCAL4 SLC10A1 DNAH6 KLRB1 PPP2R5B NFE2L2 LMAN2 PRXL2B LRCH4 THBS3 OCIAD1 CHSY1 ANTXR2 PDIA4

Decreased expression (181):
GK, CCBE1, KPNA1, SQSTM1, FBXO30, ATG9A, RAB40C, RFK, SIX5, WEE1, PFKL, FSIP1, ATL1, DCUN1D3, AGFG2, MICU3, SLC43A1, LEMD2, FERMT1, TRAF3IP2, RIOK1, PPP1R3F, CLEC11A, RCCD1, NUDT6,
ZDHHC12, SLCO4A1, TSPO, RNGTT, HSD11B1L, MTFR1L, MYO18A, ZNF417, DYNC1I1, RUBCN, OPA3, EDC4, MBD1, POLR2J3, PDIK1L, ZBTB10, CATSPER2, ZNF433, GALNS, SIPA1L3, SURF6, PARD3B, ENTPD5, PTPN5, TRPT1,
ITGA5, SLC38A12, ZSCAN25, TMEM231, KAT8, ZBTB9, SYNPR, WASHC5, TSPAN12, TRPM4, TRAF5, PSMC6, HFM1, NLGN3, TMEM167B, LUC7L2, MED29, FZD6, TRAPPC2L, DHX33, ADM, PIGG, UHRF1, ESRRG, POLR3G,
ZNF420, PTPRR, PROKR2, ABHD12B, SYNJ1, TEKT3, LRP6, BEAN1, AKAP3, CDH18, HDHD3, SBK2, DCAF4, ELF3, MALL, PDE6G, TMEM229A, ZBTB2, LYSMD2, MYO15A, PLCD4, TMEM44, ZNF600, NAXE, ERO1A,
GCNT7, ADSS1, NEMP2, LRMDA, INSYN2B, IQANK1, ADRA2C, AP1G2, RPH3AL, PIK3AP1, CFAP126, WDR13, PNPLA5, ZNF416, PZP, UNC80, SRCIN1, NCDN, SPDYE12, ADAMTS9, EPHB6, ZNF316, SAP25, ESRRB, CA4,
VPS37B, ZBED8L, WNT5A, VWC2L, FTCD, DMWD, FOXL2NB, NUDT14, NUDT13, MAP4K2, SLC43A3, EYA1, MDH1B, SMIM10L2B, SLC25A48, TANGO2, FAM24B, NAB2, ADCY7, CYP27A1, KEL, USF1, MATK, NME9, FSTL3,
SH3BGR, LYSMD4, KPTN, MFSD2A, CLPB, CINP, UBE2G1, GLIPR2, PARP2, REDIC1, B3GAT1, GUCY2C, RPS6KA6, RAB11FIP1, AACS, PARM1, CAMK1D, ZNF189, ZNF232, SLC18A2, KAT5, FMO5, SDC4, CAD, CEP95,
LEPROTL1, LOXL1, USP3, NCK1, OSBPL3, DISP1
